LTBR_INHIBITION - 2 Days_GDS2005_729_mouse_Lymph nodes (MG-430B)
Mus musculus (genes given as human orthologs), Harmonizome dataset GEO Signatures of Differentially Expressed Genes for Gene Perturbations

Study: GDS2005
Link: http://www.ncbi.nlm.nih.gov/geo/query/acc.cgi?acc=GDS2005
Set type: gene perturbation
Association: gene-gene associations by differential expression of gene A following perturbation of gene B
Measurement: gene expression by microarray

Increased expression (236):
TBC1D22B, CHRNA5, DOT1L, FBXO24, MAEL, IFT54, EIF4E, ANKDD1B, WDR35, TMEM127, RNF39, VWA2, EFHC1, TOR1AIP1, HOXB2, CSTA, ZNF546, GSDMC, CTBP1, ARB2A, CFAP91, TRPC4, C2CD5, FAHD2B, C1QTNF2,
UBE2W, TCEAL7, CLEC18B, A4GNT, CEP162, ZNF507, GFRA2, ARHGEF18, EPCAM, NT5C3A, SPAM1, ZMYND12, ATPSCKMT, TMEM132D, SOX9, TLN2, TMCO2, VTCN1, PIGZ, GRAMD1B, ZNF367, FN3KRP, ARRDC5, HSBP1L1, IRGC,
HSD17B7, BUB3, TNFSF13B, COX16, TTLL3, NFS1, MAPK10, ZCCHC2, TNC, PRDM16, STON1, TRMT10C, ZNF658, CCDC82, CHRNA7, LOC101929469, PICALM, LRRTM2, ATMIN, SRD5A1, RNF180, PRDM5, CMC2, QRICH2, MARCHF11,
LGR4, SMIM1, RASSF1, SHANK2, EPM2AIP1, E2F7, PLAT, LRRC52, RNF133, IGSF21, KCNK13, DPH3, SCN5A, FRMD5, EMX2, UPF2, EPB41L4B, PDCD5, SPOCK3, RBMS3, TULP4, PSMG2, CAMK2D, PHF24, ZIC3,
GNA14, SLFN5, RAB23, LIPM, L3MBTL2, SYCE1L, AKAP5, CHST13, ZBTB20, NR2E3, DPY19L1, ADAT3, PPP1R35, NEIL3, UAP1L1, GATC, THRSP, ASPNAT, SORCS1, RBM11, CALN1, ATP5MC1, ATG7, NUDCD3, DNAI2,
LRRC4B, SLITRK5, DLGAP5, FAM170A, CALHM4, STARD7, SATL1, LRCH1, PTCH2, GEMIN5, ZFYVE28, TMEM225, BSPRY, RSPH14, UFSP1, MED18, LRBA, MAML1, DACH1, UHMK1, RASL11A, PTPRN2, MGRN1, DCUN1D3, CTXN3,
SIRPB1, F2RL2, RNF216, PLET1, HAPLN1, UBXN10, ABCA12, PRR9, KIF18A, TSPAN7, FOSL2, WDR24, PRPS1L1, STK36, ZC3H6, MRGPRG, SMNDC1, FZD8, FNDC9, RB1CC1, ATAD5, LRRTM4, TMED2, FERMT3, CYP27A1,
APPBP2, WDR64, HNF4G, MLKL, DDX31, TDRD7, CDH8, ZNF711, BRIP1, IL1R1, NRM, ZHX1, LRIT1, RGS17, VPS37A, VPS33A, CHST9, SLC28A3, PRKCA, MAP2K5, MAPT, NTF3, VCAN, FGD3, SRI,
CTXN2, KCNJ13, ARSJ, STK32A, NANOS1, MPP3, EML5, TOM1L1, ASS1, TCTN3, DNAJC18, DTNA, PLPPR4, PHETA1, PTBP1, COX11, NDUFAF2, ARHGAP22, LRIT2, TRIB2, YIPF1, NEUROD4, PRKCZ, ASPH, KLRB1,
DHX38, MYOD1, RASAL3, IQCK, BMPER, ELAPOR2, SELP, ZNF665, PABPC5, NOL3, ARL14

Decreased expression (244):
ACLY, ADAMTS19, ADD3, ADGRG6, AFMID, AGMO, AIFM3, AKAP10, AKR1E2, AKR7A2, ANKFY1, ANKRD52, ARFGEF2, ARID4B, ASCL1, B3GALT2, BMF, BRAF, BRCA1, BRWD3, BTG1, BTLA, BZW2, CA13, CACNA1B,
CACNB2, CAMK2A, CCAR1, CCDC14, CCDC28A, CCDC39, CCDC62, CCDC73, CCDC86, CD302, CDC26, CDH7, CERS3, CHIT1, CLIC6, CLMN, CLSPN, CMKLR1, CNKSR2, COL4A4, COPS3, COTL1, CPSF7, CRISP1, CRYZL1,
CTNNA3, CTXN1, CYB561A3, CYBRD1, DDX1, DENND2A, DHDH, DMD, DNAJC5G, DNHD1, DSC3, DSE, DSG1, DYNC2I1, EEF1AKMT2, ELK3, ENPP1, ERBIN, ETV1, EXD1, EXOC1, EXOC3L2, FAM221A, FANK1, FFAR4,
FITM2, FLRT3, FNIP2, FSD1, FUT4, GALNT14, GASK1B, GCNT1, GDA, GIMAP8, GPR22, GTPBP3, HDAC9, HID1, HPDL, IDE, IDS, IER5L, IFFO2, IL22RA2, ILDR2, IQCB1, IQGAP1, ITPK1, KAT14,
KCNA4, KCND1, KCNQ2, KCNT2, KIF14, KIF3C, KIF5B, KLF14, KLHL2, LANCL3, LEPR, LRP8, LRRC4C, LYSMD2, LYSMD3, MCM9, MED13, MEI4, MESD, MFAP2, MIB1, MPP7, MSH3, MSX2, MTMR12,
MTMR7, MYO1A, N4BP2L2, NACC2, NAT8B, NHLRC1, NID1, NINL, NOSTRIN, NSRP1, NTM, NXPH1, OCRL, ODAD4, OPALIN, OR10AD1, OTUD1, OXSM, PALLD, PALM2AKAP2, PANX3, PARP1, PAX9, PCDH15, PCK1,
PCSK5, PCYOX1L, PCYT1B, PGM1, PHC3, PHOX2B, PHYHIP, PIK3IP1, PLCXD3, PLEKHM3, POGZ, PPWD1, PRICKLE1, PRKD3, PRXL2A, PSIP1, PTCD3, PURB, RAB3C, RASEF, RDH14, RGS13, RIC8B, RILP, RNF122,
RNF169, RNPC3, RPAP1, RPS6KA6, RUNDC3B, RWDD2A, SALL1, SELENOF, SEPTIN7, SERPINA7, SF3B1, SLC16A8, SLC25A39, SLC35D4, SLC38A6, SLC9A3, SMAD1, SMAD7, SMARCAL1, SMIM15, SMYD4, SOCS1, SOCS2, SPATA16, SSBP3,
STAT1, STK17B, STOML3, STRN3, SUMF2, SVOPL, SYT14, TBC1D5, TDO2, TDRD5, TERF2, TEX26, TEX35, TIMD4, TM7SF3, TMEM176A, TMEM209, TMEM74, TRAF3IP3, TRAF5, TRAF6, TRIM7, TRIM71, TRMT2B, TVP23B,
UBE2Q1, UNC80, USP6NL, UTP15, VEGFC, WDR44, XRCC3, ZEB1, ZFAND3, ZFAND6, ZFP41, ZFR, ZNF207, ZNF236, ZNF583, ZNF608, ZNF667, ZSCAN22, ZZZ3
